# CPC010 HEPG2 6H-reichstein/c,aeos substance/c-*s-10.0

Organism: Homo sapiens
Source: Enrichr library LINCS L1000 Chem Pert
Set type: genes differentially expressed after treatment with a drug or compound
Resource: https://clue.io/

Up-regulated or higher (46):
CLTB, HIGD1B, CHN2, HAVCR1, ABR, COL4A3, FBXO9, PRDX3, ALDOA, CCNB1, CYP2E1, FSD1, RECK, DBR1, COA3, AGFG2, LOC145678, GPRASP3, ZNF329, IDE, PARD3, ATP6V0A1, CD24, CEP76, DTNA,
ATP1B1, ATXN2L, ALDH9A1, FAM120A, CD3E, DKK3, WASHC3, DKFZP434A062, BAX, CLEC1B, HBB, IL12A, NSUN6, ALDH3A2, INVS, PSAP, MRM1, TAX1BP1, ITGB1BP1, AAK1, TBC1D1

Down-regulated or lower (55):
ABHD2, ADGRE5, AICDA, API5, APOC4, APOOL, ARHGAP25, ARID1A, ARID3B, ASAP3, ASF1B, ASGR2, ATG12, ATP6V0A2, BCLAF1, BMP15, BRCA2, BUB1, CACNB1, CAPRIN1, CBFA2T2, CCN2, CDK10, CDK6, CEBPE,
CEP135, CEP57, CHAT, CNOT6, CNTNAP1, CPSF7, DDX18, DEPDC1, DHRS2, DLK2, DPY19L4, DR1, EAF2, ECEL1, EDEM2, ERG28, ESR1, FOXJ3, FXR2, GTF2E2, H3C11, HADHB, IFNA2, IL13RA1, NTRK2,
PLK1, RAB11FIP2, TMEM161A, TWF2, URI1
